# SA-1939838

Organism: Homo sapiens
Source: Enrichr library LINCS L1000 Chem Pert Consensus Sigs
Set type: genes differentially expressed after treatment with a drug or compound
Resource: https://maayanlab.cloud/sigcom-lincs/#/Download

Up-regulated or higher (250):
ABAT, ABCD3, ACADM, ACADVL, ACIN1, ACO1, ACP6, ACTL6A, AIM2, AKAP11, ALDH4A1, AMPH, ANGPTL4, ANP32E, APOBEC3B, AR, ARHGDIB, ASPM, ATN1, ATP13A3, ATP1A1, ATP6V1D, AUH, AURKB, BAALC,
BCHE, BCL6, BIRC5, C1QA, CA12, CA3, CALML3, CALR, CAMK2N1, CAMKK2, CANX, CAPZB, CARHSP1, CAV1, CCK, CCNB2, CDC20, CDC25B, CDC42BPB, CENPF, CHI3L2, CHN1, CKAP2, CLCA2, CLDN7,
CLIC4, COL1A2, COL4A5, COL7A1, CRCT1, CRNKL1, CRYBG1, CX3CR1, CXCL13, CXCL9, CYB561, DCAF6, DCPH1, DLD, DLGAP5, DLK1, DPY19L4, DPYD, DPYS, EGR3, EIF5, EMC2, ENPP2, EPHB2, EPN2,
EREG, ESPL1, ETNPPL, F3, FAM234B, FASN, FBN2, FBXO11, FLI1, FOCAD, FOXG1, GABBR1, GAL, GBP1, GBP2, GJA1, GNAI1, GPSM2, GRB7, GRINA, GZMB, HAL, HLA-C, HLA-DMA, HLA-DPB1,
HLA-DRB1, HLF, HMG20B, HMMR, HNRNPA1, IFI16, IGFBP4, IGSF3, IL17RB, IL32, IPO7, ITM2A, ITPKB, KCTD3, KIF20A, KLHL41, KLK2, KRT14, KRT15, KRT17, LCP2, LMO3, LMO4, LRIG1, LRRC17,
LUM, MACF1, MAGEA3, MAGEA6, MAVS, MET, MEX3D, MFAP2, MICU2, MKI67, MKNK1, MME, MTHFD1, MTRR, MTUS1, MXRA5, MYBPC1, MYL2, MYOF, NAV2, NBEAL2, NCKAP1L, NDFIP1, NDP, NDRG1,
NPY, NRIP1, NUCKS1, OGN, OGT, PBX1, PCNA, PDE4B, PER1, PFKFB3, PGGHG, PKM, PLAGL1, PLCB1, PLK1, PLOD2, PLP1, PLS3, PLXNA1, PNMA2, PNPLA6, PPDPF, PRC1, PRKAR1A, PRSS21,
PRUNE1, PTGDS, PTH2R, PTHLH, PTN, PTPRE, RAB13, RAB25, RACGAP1, RAD23B, RALBP1, RBBP8, RFTN1, RGS13, RHOB, RIDA, RNF167, RPL10, RXRA, S100A11, S100A13, S100A14, SAMSN1, SBNO2, SCEL,
SEC14L2, SELENOP, SERPINA1, SERPINB3, SERPINB4, SETDB1, SFTPB, SHB, SHROOM2, SIRT3, SLC22A1, SLC2A5, SLC39A14, SLC39A6, SLC75A1, SLN, SNRPB, SNX7, SOD2, SPINK2, SPRR2B, SRD5A1, SREBF1, STC2, STXBP2,
STXBP3, TFAP2C, TGFB3, TLR4, TMEM14A, TMEM176A, TMEM176B, TNC, TOP2A, TOX, TPBG, TPX2, TRIO, TTN, UBE2C, UBE2S, UBE3C, VCAM1, VPS45, VPS72, WWC3, XPO7, YES1, ZNF146, ZNF395

Down-regulated or lower (242):
ABCB6 ABCC5 ACSL5 ADAT1 ADH1B AGR2 AKIRIN1 AKR1B1 AKR1C1 AKR1C2 ALAS2 ALDH1A1 ALDH3A1 ANXA5 APOD AQP3 ASRGL1 ATF3 ATIC ATP1B3 ATP2A3 ATP2B1 ATP5F1E ATP6V1G1 ATP8B1
BANK1 BHLHE41 BMP4 CASP2 CBR3 CCL5 CCN2 CCNA1 CD1B CD1C CD1E CD36 CDCA4 CDK6 CDKN1A CEACAM5 CEACAM6 CEBPG CEMIP CFD CHFR CHKA CHN2 CHRNA3 CLC
CLEC3B CLIC1 CNN1 COL10A1 COMP COX7A1 CREB3L1 CRIP1 CRISP3 CRK CTSE CTSZ CXADR CYB5R1 CYP1B1 DACT1 DCN DEF8 DEFA4 DEGS1 DEPTOR DHDDS DIXDC1 DKK1 DMBT1
DNASE1L1 DPP8 DPYSL2 EAPP EDN1 EIF2S3 EIF5A EMC3 EMC7 EPHX1 F2R FABP4 FAM117A FAM171A1 FAXDC2 FCGR2B FDX1 FGF13 FGFR4 FHL1 FILIP1L FOLR1 FOSB FRZB FST
G0S2 GALC GALNS GALNT12 GCNT3 GDF15 GNA14 GNAS GNG11 GOLT1B GPX2 GPX7 GREM1 GSN GUK1 HBB HBD HMOX1 HSD17B2 HSPA1A ID1 IFI44L IFIT3 IL7R INHBA
ITGBL1 JAM3 KCTD5 KLF2 KLF6 KRT20 LAMP5 LBH LEF1 LGALS1 LITAF LXN LYZ MAFG MALL MAP1LC3B MFAP5 MMP12 MX1 MX2 MYH11 NCAM1 NFU1 NINJ2 NME4
OLFM4 OSR2 P4HA1 PDPK1 PEG3 PER2 PERP PF4 PHACTR4 PHYH PID1 PIGR PLBD1 PLK2 PLN PLPP1 PPID PRELP PRKAR2B PROM1 PSMA6 PTGIS QPCT QPRT RAB11FIP1
RAB32 RARRES1 RASA4 REG1A RNASE1 RNF128 RPS4Y1 RRAGD RRS1 S100P SAMHD1 SEL1L3 SFRP4 SFXN3 SH3BP4 SIDT1 SKAP2 SLC10A3 SLC12A2 SLC30A1 SLC44A4 SLC7A11 SLCO3A1 SOCS2 SORBS1
SORBS2 SOWAHC SPATA2L SPRY2 STX3 SULT1A1 TBXA2R TENT5A TFDP2 TGFA TGFBI THBS1 TIMP3 TM4SF1 TMC5 TMEM14B TMEM255A TPPP3 TRIM8 TSC22D2 TSPAN31 TSPAN8 TXNIP TYROBP UBE2G2
UBQLN2 UCP2 UFD1 VIM YWHAB ZCCHC2 ZFPM2 ZMAT3 ZNF124 ZNF134 ZNF394 ZNF430 ZNF551 ZNF586 ZNF652 ZNF91 ZSCAN18
